doxycycline DB00254 mouse GSE29848 sample 3207
Mus musculus, Enrichr library Drug Perturbations from GEO

Study: GSE29848
Set type: genes differentially expressed after treatment with a drug or compound
Resource: http://www.ncbi.nlm.nih.gov/geo/

Up-regulated or higher (225):
2410006H16Rik, 3000002C10Rik, Abracl, Actn1, Aldoa, Ap3s1, Atp5if1, Atp5pb, Atp5pd, Atp5po, Bex1, Bnip3, Btf3, Cacybp, Calm2, Calr, Cbr3, Cct2, Cd24a, Cd9, Cdh1, Cdkn1c, Cks1b, Cldn4, Cnbp,
Cog7, Cotl1, Cox5a, Cox6c, Cox7a2, Coxfa4, Cripto, Csnk1a1, Cyb5a, Cyrib, Dact1, Ddx3x, Ddx5, Dek, Dhx15, Dhx9, Dll1, Dll3, Dpysl2, Dusp6, Dusp9, Dynlt1a, Eef1b2, Eif3i, Eif4g2,
Eif5a, Eno1b, Epas1, Epha4, Ero1a, Ezh2, F2r, Fabp7, Fh1, Fkbp3, Fnbp1l, Fstl1, Fth1, Gdi2, Cycs, Gm12191, Gm12481, Gm13363, Gm13430, GM19420, Gm3150, Gm3373, GM3601, Gm4076, Gm5805,
Gm6402, Gm8203, Gm9790, Gng10, H2ac23, H2az1, H3f3a, Haus3, Hes6, Hint1, Hmgb2, Hmgn1, Hmgn2-ps1, Hmgn5, Hprt1, Hsp90b1, Hspa5, Id1, Ifitm1, Kif22, Krt8, Lbr, Ldha, Lefty2, LOC100044627,
LOC100048552, LOC100503721, Lonrf1, Lrrc58, Lsm5, Marcks, Mcm4, Mdh1, Mettl9, Mki67, Morf4l1-ps1, Mrpl30, Mt1, Mt2, Myadm, Myl12a, Myl6, Naca, Naf1, Ndufa1, Ndufa12, Ndufb4c, Neurod1, Nfe2l2, Nherf1,
Nnt, Noazfp, Nudt21, Pam16, Pcolce2, Pdcd4, Pdzrn3, Pfdn4, Pgk1, Phc2, Phlda2, Pik3cd, Pla2g10, Plcg2, Ppib, Ppp1cb, Prdx1, Prdx2, Prdx4, Prickle1, Prom1, Psmb4, Ptgr1, Rad17, Rad21,
Rai14, Ran, Rcn2, Romo1, Rpl10a, Rpl13a, Rpl14, Rpl15, Rpl17, Rpl18, Rpl19, Rpl22l1, Rpl26, Rpl27, Rpl32, Rpl34, Rpl35, Rpl35a, Rpl36al, Rpl36a, Rpl37rt, Rpl39, Rps10, Rps11, Rps13, Rps17,
Rps20, Rps21, Rps24, Rps27a, Rps27l, Rps28, Rps3a1, Rps4x, Rps5, Rps6-ps2, Rps7, Rps8, Sall4, Sarnp, Scpep1, Sem1, Sfxn1, Slc2a1, Smarcd2, Snhg4, Snhg6, Snrpd2, Snrpe, Snrpf, Snrpg,
Snx2, Snx24, Sod1, Sox2, Sox4, Spry2, Srm, Sycp3, Taf9-ps, Tbca, Tceal9, Tkt, Tma7, Tmem256, Tmsb4x, Tomm20, Tpi1, Trh, Tuba1a, Txn1, Ube2e1, Vbp1, Wfdc2, Zbtb18

Down-regulated or lower (375):
Cox4i1, Zfp428, Eras, Hnrnpf, Tcea1, Pcna, Sumo2, Kbtbd2, Ckap2, Npm1, Gm16374, Gars1, Wdr3, Mrps24, Nucleolin, Srsf2, Fus, Gldc, Mybbp1a, Rps26, Psma7, Eif4b, Trp53inp1, Tsr1, Psma4,
Csde1, Mars1, Otx2, Lgals3, Tbcb, Rbpms2, Gpx1, Aamp, Zfp42, Ppa1, Nars1, Nsun2, Nme1, L1td1, Gstt2, Rps29, Rbmxl1, Lrrc59, Dhx16, Rpl7l1, Zic2, Cct3, Mdh2, Dnaja1, Aurkaip1,
Rpl31-ps12, Cfl1, Zbtb8a, Eif4ebp1, Orc5, Hspd1, Fkbp9, Qrich1, Dnmt3b, Kars1, Tomm5, Utp4, Ddx17, Gm2710, C1qbp, Pdcd6, Ywhah, Tuba1b, Nr0b1, Acadm, Eif3k, Sbk1, Nop58, Sgk1, Mthfd2,
Hax1, RAB1, Mrpl2, Ppia, Lefty1, Bms1, Lage3, Tgif1, Atp5f1a, Csrp2, Rps18-ps6, Hnrnpul1, Ywhaq, Xpot, Dbf4, Tcp1, Ppid, Mid1ip1, Slc27a2, Asnsd1, Pou3f1, G3bp2, Mkrn1, Brix1, Chtop,
Larp1, Polr2l, Rhebl1, Pak1ip1, Chd4, Resf1, Irf1, Rheb, Nup37, Actg1, Metap1, Apex1, Epcam, Vdac2, Ubald2, Snrpn, Pkm, Atf1, Upf3b, Rpl18a, Psme2, Gm10709, Psat1, Sfr1, Washc5,
Bckdhb, Cth, Pabpn1, Cdk2ap1, Ca2, Fbxo5, Eif3d, Wdr45b, Eif3b, Oaz1-ps, Pex7, Skil, Nop2, Polr2i, Lars1, Aco2, Bex3, Swi5, Morc1, Ptma, Bst2, Rpl3, Fnta, Wdr82, Ruvbl2,
Gm17748, Srrt, Uqcc6, Snrpb, Mcts1, Psmd14, Hspb1, Nsfl1c, Sqle, Sdhb, Pa2g4, Ppp1ca, Snx3, Ndufs2, Psmb7, Ahsa1, Wdr74, Nup107, Kpnb1, Enah, Actn4, Ajuba, Zic3, Gm10268, Rcc2,
Wdr46, Nhp2, Gar1, Zfp982, Noct, Dnmt3l, Avpi1, Aprt, Exosc7, Sh3bgrl3, Utp3, Bend3, Prmt1, Ddx39b, Pdap1, Gps1, Ctcf, Dnaja2, Cfdp1, Gm9564, Psmd2, LOC100045866, Lsm4, Cct5, Gfer,
Dcaf13, Polr2m, Phf5a, Pnp, Sap18b, Rexo2, Wdr43, Clptm1l, Emg1, Twf2, Dnajc7, Shcbp1, Snu13, Prmt5, Ccne1, Rrn3, Taldo1, Cyc1, Pfdn1, Cul4b, Hnrnpc, Dppa4, Ldhb, Lin28a, Mrps18b,
Actb, Apoe, Mak16, Eef1a1, Senp3, Rybp, Spc24, Rps16-ps2, G3bp1, Rps2, Dppa2, Polr2b, Rnf44, Ash2l, Bccip, Lmnb1, Amd1, Cse1l, Polr1d, Gid8, Cdc34, Ifitm3, Pfn1, Klf2, Vcp,
Timm17a, Gm5526, Tjp2, Emb, Psmd12, Hnrnpu, Sub1, Slc39a10, Plp2, Prpsap1, Ccn2, Eif3g, Ubxn1, Ppp4c, Tfe3, Pno1, Sars1, Stmn2, Snap47, Vdac1, Klhdc3, Grpel1, Hsp90ab1, Psmc5, Msh6,
Pim2, Nckap1, Birc5, Golga7, Qdpr, Ruvbl1, Dynll1, Psme1, Ei24, Pfdn6, Spag7, Eif3c, Pabpc4, Erdr1x, Fau, Tipin, Rars1, Hsp90aa1, Psmg1, Parl, Psmd8, Arln, Gadd45a, Rpl7a, Rplp1,
Mcl1, Got1, Pisd, Uqcrc1, Trim28, Dnajc9, Enoph1, Tpt1, Mrps34, Set, Ppil1, Slc20a1, Jarid2, Cdc20, Ranbp1, Sall2, Psmd4, Bcat2, Rps4l, Nt5dc2, Sugt1, Mrpl12, Gcsh, Tdg, Slc7a3,
Nodal, Cldn7, Rps6ka1, Tbrg1, Banf1, Nup62, Gm12508, Kdm2b, Isyna1, Atp5mk, Ctbp2, Iars1, Rfc5, Tcfl5, Gm11847, Prpf8, Gm8225, Uqcrfs1, Cdca5, Pprc1, Glrx, Ssrp1, Bud31, Dstn, S100a10,
Gpx4, Pin1, Ythdf1, Rbbp4, Fat1, Pbdc1, Ier2, Nudc, Ndufa2, Tars1, Trap1a, Gstp1, Rps12, Tsen34, ADSS, Pnp2, Tdh, Csnk2b, Pmm1, Tomm40, Phb2, Pebp1, Pcbp1, Glud1, Mcf2
